Organism: Homo sapiens
Source: Harmonizome dataset LINCS L1000 CMAP Signatures of Differentially Expressed Genes for Small Molecules
Set type: small molecule perturbation
Association: gene-small molecule associations by differential expression of gene following small molecule perturbation
Measurement: gene expression by L1000 assay

Increased expression (44):
1060P11.3, A2M, AKR1B1, APOD, CCN2, CLC, CPM, CTSB, CTSZ, CXADR, CXCL12, CYP1B1, DCN, ESR1, FBLN1, GALNT1, GPD1L, GPM6B, GSN, HCAR3, IGKC, IGKV1-5, KRT14, KRT15, KRT5,
LTF, NEDD4L, NPTX2, NUCKS1, OLFM4, RCAN1, RGL1, RTN1, SCUBE2, SELENOP, SLC26A2, SLPI, TARP, TCF4, TIMP3, TM4SF1, TRD, TXNL1, WDR7

Decreased expression (18):
- AREG (amphiregulin)
- AUTS2 (activator of transcription and developmental regulator AUTS2)
- C6orf62 (chromosome 6 open reading frame 62)
- CAMK2N1 (calcium/calmodulin dependent protein kinase II inhibitor 1)
- CYCS (cytochrome c, somatic)
- DDC (dopa decarboxylase)
- DIPK1A (divergent protein kinase domain 1A)
- DKK1 (dickkopf Wnt signaling pathway inhibitor 1)
- GATA6 (GATA binding protein 6)
- GSTP1 (glutathione S-transferase pi 1)
- ISG15 (ISG15 ubiquitin like modifier)
- LAPTM4B (lysosomal protein transmembrane 4 beta)
- PEG10 (paternally expressed 10)
- PNMA2 (PNMA family member 2)
- POSTN (periostin)
- ST6GALNAC2 (ST6 N-acetylgalactosaminide alpha-2,6-sialyltransferase 2)
- SULT1C2 (sulfotransferase family 1C member 2)
- TMEM176B (transmembrane protein 176B)

Gene set: BRD-K22988559_N-(5-ethyl-1,3,4-thiadiazol-2-yl)-4-[(phenylsulfonyl)amino]benzamide_HT29_24.0_h_10.0_um
